Organism: Homo sapiens
Source: Enrichr library LINCS L1000 Chem Pert
Set type: genes differentially expressed after treatment with a drug or compound
Resource: https://clue.io/

Up-regulated or higher (110):
AGER CTRB2 PRPF18 PHF24 ACAA2 CYBB ASCC1 MOG DICER1 PTMA NR3C2 PDLIM4 HAX1 ADAM17 RETSAT PPP2R5D LIMCH1 CHRD GTF3C2 TBC1D1 TNFRSF9 CR2 KLHL27 CXCR5 CDC42
BCKDHB CYP1A2 PRAMEF11 CCND2 MPP3 PRDM5 IGSF3 MAPKBP1 HUS1 HSPG2 LOX KNL1 AOX1 APOBEC3B CMTM6 KRT5 ADAP1 LARP1 LIMK2 TG INF2 KARS1 MAGI2 F3 IFT122
CLOCK P2RY13 BBS4 IGF2R PHC1 IL22RA1 COPZ1 IGFALS ASRGL1 APOBEC3A NR3C1 ESR1 IFNW1 KNG1 MAPRE3 NR4A3 HBB EDNRB ZBTB24 CD55 L1CAM DTX2 SMYD3 GPRASP3 RADX
SPICE1 LINC00574 PTN CDKL3 ATP6V0A1 NPAS1 PGRMC1 PRKCI OR10J1 PLIN3 SNTB2 ERAL1 ABCD3 OGT PSG3 CAND1 COX7C ID4 CIB2 PLA2G2E MAB21L1 IL16 EID1 IPPK PDGFRA
MVB12B LILRA6 ASB4 TFDP2 SPIDR ITPR1 TGFB2 RTN3 IER3IP1 NR4A2

Down-regulated or lower (152):
DLAT, EVL, ARHGAP32, BSPRY, GNAS, LSM14A, CRBN, SLC52A1, PPAT, EDNRB, SLC19A4P, USP14, EIF4A1, CYLD, RFC2, ZSCAN12, AGK, SFN, ANPEP, ATP2A3, SPAG7, GRB10, ARHGAP25, AQP4, CD163,
SORBS3, CD80, APBB2, IPO13, ACTB, CLINT1, XPNPEP1, INAVA, PTK2B, CD6, ELAC1, ICAM1, ZNF79, RAC2, JMJD6, SLC35A1, HROB, DHX34, ADAM11, CYP46A1, CD3G, ARSL, ARL6IP4, ABCA5, ZPBP,
CREBZF, ARHGAP35, FDFT1, STAT3, CCKAR, MYO10, KIF14, ATP5F1D, CCN2, ALDOC, OXA1L, DPYSL3, MNAT1, RXYLT1, BCL2L1, RHOV, JADE2, MAP2K5, ZYX, ADH5, DICER1, NNT, DYRK1B, HAND2, CHD3,
LPGAT1, GLP2R, BASP1, CASP10, KXD1, DDB2, LSR, TMEM97, GJB1, RGS10, DUS1L, FUT3, DAXX, ELK4, BBS9, PPP1R17, KLHL21, NOSIP, CALM1, CASP3, DNAJA3, ABLIM1, CDC25B, ARG2, ZNF586,
ANGPTL2, CTF1, BCR, IGHM, OSGIN1, HDGFL3, AVPR1A, COL6A1, ZNF783, DDA1, DCP1A, HSPH1, G3BP1, CYP27B1, SKIC2, ABCD2, CAMK1G, ATP2C1, IGFBP1, AMDHD2, CCDC33, C3, DNAL4, SMNDC1, GNAT1,
KAT6A, EED, CARMIL1, CREBBP, DSP, NUSAP1, COPZ2, PSMD2, AURKB, CD4, DAP, DNAAF2, LHX1, ASB1, SESN1, ZNHIT2, ZSCAN16, TMCO1, ANXA5, ARID5B, CEBPE, EXO5, COL8A1, CCDC40, GNPDA1,
CTRL, ABCA6

Gene list: CPC017 MCF7 6H-daunorubicin-10.0
